# BRD-K85275009_methyl 4-hydroxy-2-(trifluoromethyl)thieno[3,4-b]pyridine-7-carboxylate MAY_9_PC3_24.0_h_10.0_um

Organism: Homo sapiens
Source: Harmonizome dataset LINCS L1000 CMAP Signatures of Differentially Expressed Genes for Small Molecules
Set type: small molecule perturbation
Association: gene-small molecule associations by differential expression of gene following small molecule perturbation
Measurement: gene expression by L1000 assay

Increased expression (50):
- 1060P11.3
- ALB (albumin)
- ANPEP (alanyl aminopeptidase, membrane)
- APOB (apolipoprotein B)
- ASPN (asporin)
- CADM1 (cell adhesion molecule 1)
- CD9 (CD9 molecule)
- CHN1 (chimerin 1)
- CLC (Charcot-Leyden crystal galectin)
- COL4A5 (collagen type IV alpha 5 chain)
- CPA3 (carboxypeptidase A3)
- CRISP3 (cysteine rich secretory protein 3)
- DHRS2 (dehydrogenase/reductase 2)
- DKK3 (dickkopf Wnt signaling pathway inhibitor 3)
- FGFR3 (fibroblast growth factor receptor 3)
- FILIP1L (filamin A interacting protein 1 like)
- FZD10 (frizzled class receptor 10)
- GPC3 (glypican 3)
- GRIA2 (glutamate ionotropic receptor AMPA type subunit 2)
- IGFBP5 (insulin like growth factor binding protein 5)
- IGHM (immunoglobulin heavy constant mu)
- IGL (immunoglobulin lambda locus)
- KRT23 (keratin 23)
- LCN2 (lipocalin 2)
- LPAR6 (lysophosphatidic acid receptor 6)
- MEIS2 (Meis homeobox 2)
- MS4A3 (membrane spanning 4-domains A3)
- MSLN (mesothelin)
- NELL2 (neural EGFL like 2)
- NIBAN1 (niban apoptosis regulator 1)
- NID1 (nidogen 1)
- NRGN (neurogranin)
- PDZK1IP1 (PDZK1 interacting protein 1)
- PLVAP (plasmalemma vesicle associated protein)
- RCBTB2 (RCC1 and BTB domain containing protein 2)
- RGCC (regulator of cell cycle)
- ROBO1 (roundabout guidance receptor 1)
- RPS6KA2 (ribosomal protein S6 kinase A2)
- RTN1 (reticulon 1)
- S100P (S100 calcium binding protein P)
- SERPINA1 (serpin family A member 1)
- SERPINB2 (serpin family B member 2)
- SOX11 (SRY-box transcription factor 11)
- SPINK1 (serine peptidase inhibitor Kazal type 1)
- TCF4 (transcription factor 4)
- TRD (T cell receptor delta locus)
- TRDV3 (T cell receptor delta variable 3)
- WNT5A (Wnt family member 5A)
- XIST (X inactive specific transcript)
- ZNF91 (zinc finger protein 91)

Decreased expression (66):
- ABCF3 (ATP binding cassette subfamily F member 3)
- ACBD3 (acyl-CoA binding domain containing 3)
- AK4 (adenylate kinase 4)
- ALCAM (activated leukocyte cell adhesion molecule)
- APOD (apolipoprotein D)
- ATF1 (activating transcription factor 1)
- ATP6V0E1 (ATPase H+ transporting V0 subunit e1)
- ATP6V1G1 (ATPase H+ transporting V1 subunit G1)
- C6orf62 (chromosome 6 open reading frame 62)
- CD47 (CD47 molecule)
- CDK4 (cyclin dependent kinase 4)
- CHPT1 (choline phosphotransferase 1)
- CLU (clusterin)
- CYP1B1 (cytochrome P450 family 1 subfamily B member 1)
- DECR1 (2,4-dienoyl-CoA reductase 1)
- DLD (dihydrolipoamide dehydrogenase)
- DNAJB1 (DnaJ heat shock protein family (Hsp40) member B1)
- DNAJC12 (DnaJ heat shock protein family (Hsp40) member C12)
- DYNLT3 (dynein light chain Tctex-type 3)
- EIF4B (eukaryotic translation initiation factor 4B)
- EIF5A (eukaryotic translation initiation factor 5A)
- FAM30A (family with sequence similarity 30 member A)
- FOLR1 (folate receptor alpha)
- G3BP1 (G3BP stress granule assembly factor 1)
- GAA (alpha glucosidase)
- HDGFL3 (HDGF like 3)
- HPRT1 (hypoxanthine phosphoribosyltransferase 1)
- IMPA1 (inositol monophosphatase 1)
- JPT1 (Jupiter microtubule associated homolog 1)
- LYPLA1 (lysophospholipase 1)
- MATN2 (matrilin 2)
- MBP (myelin basic protein)
- MLF1 (myeloid leukemia factor 1)
- MNAT1 (MNAT1 component of CDK activating kinase)
- MPZL1 (myelin protein zero like 1)
- MRPS30 (mitochondrial ribosomal protein S30)
- NCK2 (NCK adaptor protein 2)
- NEBL (nebulette)
- NRIP1 (nuclear receptor interacting protein 1)
- OAT (ornithine aminotransferase)
- OXTR (oxytocin receptor)
- PBK (PDZ binding kinase)
- PIP (prolactin induced protein)
- POLR2K (RNA polymerase II, I and III subunit K)
- PRPF4 (pre-mRNA splicing tri-snRNP complex factor PRPF4)
- PTGDS (prostaglandin D2 synthase)
- PTGES (prostaglandin E synthase)
- REEP5 (receptor accessory protein 5)
- RPL27A (ribosomal protein L27a)
- RPL37A (ribosomal protein L37a)
- RPL38 (ribosomal protein L38)
- RPS11 (ribosomal protein S11)
- S100A13 (S100 calcium binding protein A13)
- SEL1L3 (SEL1L family member 3)
- SELENOP (selenoprotein P)
- SNAPC1 (small nuclear RNA activating complex polypeptide 1)
- SPINK2 (serine peptidase inhibitor Kazal type 2)
- TFPI (tissue factor pathway inhibitor)
- TNFRSF10B (TNF receptor superfamily member 10b)
- TOP2A (DNA topoisomerase II alpha)
- TSPAN13 (tetraspanin 13)
- UBE2E1 (ubiquitin conjugating enzyme E2 E1)
- UGCG (UDP-glucose ceramide glucosyltransferase)
- XPO7 (exportin 7)
- YWHAE (tyrosine 3-monooxygenase/tryptophan 5-monooxygenase activation protein epsilon)
- ZBTB38 (zinc finger and BTB domain containing 38)
